Organism: Homo sapiens
Source: Enrichr library LINCS L1000 Chem Pert Consensus Sigs
Set type: genes differentially expressed after treatment with a drug or compound
Resource: https://maayanlab.cloud/sigcom-lincs/#/Download

Up-regulated or higher (245):
ACE2, ADAM23, ADAMDEC1, ADD3, ADH1C, ADH5, ADH6, AHNAK2, ALDH1A1, ANGPTL3, ANXA3, AQP9, ARG1, ARL6IP5, ARMCX2, ARPP19, ATP6V1D, ATP8A1, BANK1, BASP1, BCL2A1, BIRC3, BMP2K, C4BPA, C6,
CALD1, CALML4, CAMP, CAPN3, CCL8, CD36, CD44, CD79B, CD81, CDCA4, CEACAM1, CHST15, CILP, CKS2, CLC, CLIC2, COBL, COL4A5, CSE1L, CTBP2, CXCL11, CXCL13, CXCL14, CYP39A1, CYP4A11,
DCLK1, DEFA4, DEFA5, DIPK1A, DKK1, DLG1, DMBT1, DNAJC15, DNM3, DYNLL1, DYRK3, EAF2, EHF, EMX2, EPCAM, F2RL1, FABP1, FASTKD5, FBN1, FBXO11, FCN1, FGD6, FGF13, FIS1, FOLR1,
FPR3, G0S2, GAD1, GALNT11, GALNT3, GASK1B, GATA6, GBA3, GBP1, GCA, GCNT1, GJB1, GNG11, GPR137B, GRB14, GRIA2, GZMA, HABP2, HGD, HLA-DMB, HMGB3, HNMT, HP, HPRT1, HSD17B8,
HSP90AA1, HSPA12A, HSPA8, IARS2, ID3, IFI27, IFI6, IL6ST, INPP5F, ITGA4, ITGA6, JMJD1C, KCNK12, KRT81, LAMP2, LANCL1, LDHB, LEFTY1, LGMN, LGR4, LGR5, LPAR1, LTF, LUC7L3, LXN,
LY96, MAP7, MAT2A, MCUR1, MGAM, MME, MMP12, MMP8, MMP9, MPO, MS4A1, MSX1, MTMR6, NAE1, NANOG, NAV3, NDUFB1, NDUFB2, NECTIN3, NEIL1, NFATC3, NNMT, NOLC1, NOX4, NPL,
NPY, NT5E, OAT, OGFRL1, OLFM4, P2RY14, PAK1IP1, PBLD, PCK1, PDP1, PDZD8, PHTF2, PIN1, PLA1A, PLA2G4A, PLOD2, POLR3G, PON2, PON3, POP5, PPOX, PRG2, PROCR, PRPS1, PSMB8,
PTHLH, PTPRE, QDPR, RAB11FIP2, RAB38, RABGAP1L, RAG1, RAPGEF2, REEP1, REG1A, RNASE1, RNF167, RPL10, RRP12, RTN1, S100A6, SAMD4A, SCG5, SCGB1D2, SCGB2A1, SCGB2A2, SERPINA1, SERPINI1, SFRP4, SGK1,
SHTN1, SIVA1, SLC2A2, SLC30A1, SLC3A1, SLC9A6, SLFN12, SOX17, SPINT2, SQOR, SRGN, STEAP1, SUB1, SV2C, TAC1, TCEAL9, TCIM, TCL1A, TDO2, TFF3, TFPI2, TGFBR2, THBS1, TLR4, TMC5,
TMEM14B, TOM1L1, TPD52L2, TSPAN6, TTC38, TXNIP, UBL5, USP16, VAMP1, VIM, VNN1, VPREB1, WDFY3, WIF1, XK, ZBTB20, ZBTB38, ZFP36L1, ZNF586, ZSCAN31

Down-regulated or lower (248):
ABCC3, ACTA2, ACTC1, ADA2, ADAMTS1, ADARB1, ADCY9, ADGRG1, AKR1C2, AKR1C3, ALDOA, ANGPTL2, ANKRD11, APPBP2, ASS1, ATF3, AUTS2, BAALC, BCAM, BCL2L13, BGN, BMP7, BRD4, BST2, C1QTNF1,
CAMK2N1, CAPN2, CBS, CCL5, CD93, CDK16, CDKN1B, CFD, CLIC3, CLIP3, CLK3, CNN1, CNR1, COL6A1, COL6A2, COLGALT2, COPB2, COXFA4L2, CRIP2, CRISPLD2, CRLF1, CRTC3, CSNK1E, CTSZ, CYP11A1,
CYTL1, DDX3Y, DHRS2, DIRAS3, DNAJA3, DNMT1, DSP, DUOX2, DUSP3, EFEMP2, EIF1AY, ELF3, ELN, EMP1, EMP2, EPHA3, F13A1, FAM107A, FBLN1, FCER1A, FEM1B, G6PD, GBP2, GDPD3, GLUL,
GNAS, GPI, GPRC5A, GPX7, GRP, HDAC1, HILPDA, HK2, HLA-DPB1, HLA-DQA1, HOPX, HPGD, HSPB7, HSPB8, ID4, IDH2, IDH3A, IER5, IGFBP5, IL7R, IMPA2, INAVA, INSR, IQGAP1, ISLR,
ITGA5, ITGA8, ITPKC, JAM3, KCNMB1, KCNN4, KDM5D, KEAP1, KHNYN, KIF2C, KIT, KLHDC8A, KRAS, KRT13, KRT17, KRT19, KRT5, KRT7, LAP3, LHFPL2, LMNB1, LMO3, LMOD1, LPL, LRRC41,
LRRFIP1, LTBP3, LYPD3, MAGEA3, MAGEA6, MAMLD1, MAN2B1, MAOB, MAP1A, MBOAT7, MED13, METRN, MGP, MOXD1, MUC4, MXRA5, MYH11, NBPF10, NDRG2, NEBL, NES, NFATC1, NKX3-1, NMU, NOTCH3,
NPR3, NPTX2, NRCAM, NYNRIN, OBSL1, OPN3, OXTR, P3H2, PAK4, PCDH17, PCOLCE, PDE9A, PDPK1, PELO, PFKP, PI3, PKM, PKN1, PLPP3, PLXNB2, PLXND1, PPL, PPM1D, PSCA, PTN,
PTX3, RAD23A, RAD23B, RARA, RASA4, RASL12, RBPMS, RHBDF1, RHOBTB3, RPS4Y1, RRS1, S100P, SAP30, SCAF11, SCRG1, SCRN1, SDC4, SEC14L1, SERPINB5, SERPINE2, SERPINF1, SERPING1, SHMT2, SLC12A7, SLC1A3,
SLC25A4, SLC2A1, SLC38A1, SLC7A1, SLCO2A1, SLCO4A1, SLIT2, SLN, SMAD3, SOBP, SORL1, SOX11, SOX9, SPON1, SPRR1A, SPRR3, SRPX, ST18, STAT5A, SVIL, SYNM, SYNPO, TACSTD2, TATDN2, TBC1D31,
TBL1X, TENT5A, TES, TGFBR3, THBS4, TKT, TLK2, TMEM43, TMT1A, TNC, TNNT1, TP53BP2, TPSAB1, TPSB2, TRIB2, TRIM29, TSPYL5, UCHL1, WFDC1, XYLT1, ZBTB16, ZKSCAN1, ZNF185

Set: SA-83851
